Gene set: GSE129811 2 V 0 NIACIN HUMAN
Species: Homo sapiens
Database: Enrichr library RummaGEO DrugPerturbations 2025
Study: GSE129811
Set type: genes differentially expressed after treatment with a drug or compound
Resource: https://rummageo.com/

Up-regulated or higher (9):
H2AC25, PRUNE2, ERN2, THBS4, LIPC, SFRP2, KLHDC7B, ST6GAL2, ITPKA

Down-regulated or lower (6):
NRN1L, PATL1, RGPD4, CCDC195, FAM240B, IL17RB
